# BRD-K92428232_GSK-461364_A549_24_h_1.11_um

Organism: Homo sapiens
Source: Harmonizome dataset LINCS L1000 CMAP Signatures of Differentially Expressed Genes for Small Molecules
Set type: small molecule perturbation
Association: gene-small molecule associations by differential expression of gene following small molecule perturbation
Measurement: gene expression by L1000 assay

Increased expression (12):
- COCH (cochlin)
- PACSIN2 (protein kinase C and casein kinase substrate in neurons 2)
- CAST (calpastatin)
- 1060P11.3
- ZMYM2 (zinc finger MYM-type containing 2)
- AMIGO2 (adhesion molecule with Ig like domain 2)
- CAV1 (caveolin 1)
- AREG (amphiregulin)
- LEF1 (lymphoid enhancer binding factor 1)
- MYO5A (myosin VA)
- LRRFIP1 (LRR binding FLII interacting protein 1)
- AURKA (aurora kinase A)

Decreased expression (22):
- ARHGAP29 (Rho GTPase activating protein 29)
- BBOX1 (gamma-butyrobetaine hydroxylase 1)
- CALD1 (caldesmon 1)
- CCNF (cyclin F)
- CDCA4 (cell division cycle associated 4)
- CDK1 (cyclin dependent kinase 1)
- CFLAR (CASP8 and FADD like apoptosis regulator)
- CPD (carboxypeptidase D)
- CRIP1 (cysteine rich protein 1)
- CXCL10 (C-X-C motif chemokine ligand 10)
- GATM (glycine amidinotransferase)
- MGP (matrix Gla protein)
- NFIB (nuclear factor I B)
- NREP (neuronal regeneration related protein)
- RNASE4 (ribonuclease A family member 4)
- RRM2 (ribonucleotide reductase regulatory subunit M2)
- SERPINB4 (serpin family B member 4)
- TFAP2B (transcription factor AP-2 beta)
- TNFSF10 (TNF superfamily member 10)
- UBE2C (ubiquitin conjugating enzyme E2 C)
- UCP2 (uncoupling protein 2)
- WWTR1 (WW domain containing transcription regulator 1)
